Set: LJP005 A375 24H-dasatinib-3.33
Species: Homo sapiens
Database: Enrichr library LINCS L1000 Chem Pert
Set type: genes differentially expressed after treatment with a drug or compound
Resource: https://clue.io/

Up-regulated or higher (115):
QPRT, ORAI3, BTG1, SLC38A10, MXI1, HLA-E, MINDY1, PRAF2, SH3YL1, HLA-DRA, RHOV, EYA1, CTSK, DEPTOR, CADM1, MAF, AHR, HLA-DPB1, SPATA20, SEL1L3, WIPI1, STOM, LGALS3BP, ISG15, CCPG1,
TPP1, MAGED2, CST3, NME3, MN1, BAMBI, DDX17, SCRG1, SLC1A4, SULT1A1, METRN, HLA-DMA, TNS3, IFI6, GABARAPL1, MAN2B1, SAT1, SUCLG2, NPEPL1, IFITM1, GRN, PEG3, HTRA1, PBXIP1, IL13RA1,
ZCCHC24, OSBPL9, VCAN, IFITM2, A2M, DECR1, CTSA, CD14, GAS1, BCL6, PDGFD, GAA, C1RL, PLAAT3, STAT1, NUPR1, RNASET2, SERF2, CTSS, FOLR1, FEZ1, GSN, PRAME, EPHA3, QPCT,
PON2, RASSF2, ERBB3, CD59, HLA-DRB1, EPHX1, CEBPD, PYCARD, HLA-DPA1, SIDT2, RCN1, WFDC1, PIK3C2B, TRIM22, PSEN2, PIR, GBP2, VAT1, TOX3, SLC67A1, MVP, PAM, CD74, TENT5A, MTSS1,
TGFBR3, BTBD3, TRIM2, TM7SF2, BST2, MTUS1, PHYH, PPIC, MEIS1, CAPN3, ALDH6A1, PRUNE2, SH3BGRL, SCPEP1, C1R

Down-regulated or lower (160):
PAICS ECT2 DUSP2 CDC20 TRIP13 SRSF3 HJURP EXOSC9 EXO1 ASPM MICAL2 KIF18B NCAPD3 FEN1 DEK APOBEC3B MCM5 VRK1 CENPN PBK CCNA2 CAV2 GINS1 SOX9 CENPU
PRIM1 HMGA1 TPX2 MELK TPM1 CDK1 CCN1 CDCA8 TTK MMP1 KIF4A CKS1B MAFF AURKB PSMD14 ACOT7 CDC45 UBE2S ARHGAP29 YKT6 ODC1 CDC42 HMGB2 NET1 KIF11
NDC80 EPHA2 DTL CENPA DLGAP5 SMAGP CCNF RFC3 HSPA14 TPM4 NCAPG S100A2 SMC2 TMPO COL6A2 PRC1 ZWINT MYBL2 GAL FANCI BIRC5 RACGAP1 RRM2 EZH2 UBE2C
SHCBP1 RANBP1 ARL4C MCM4 DSP MALL MCM7 SERPINE1 UAP1 LMNB1 CTNNAL1 MKI67 BRCA1 CDC25A TMSB15A ESPL1 RFC4 DCK EGR3 NCAPG2 HAT1 BUB1 PLAUR FOXM1 DNAJC9
SRSF7 PDGFA IER3 SCML1 KIF14 RFC2 FABP5 GINS2 POLE2 F2RL1 DUSP5 GTSE1 AFP CDC6 TACSTD2 KRT19 CDKN3 STMN1 LIF SLC20A1 CKS2 KIF23 TSPAN5 RGS2 MYBL1
NUSAP1 HBB MT1E CEP55 GMNN GEM TUBB EGR1 AURKA HMGA2 DKK1 ATAD2 CAB39 MCUR1 CD24 PHLDA2 NEK2 TACC3 RAD51AP1 HES1 BUB1B STEAP1 RAD51 ANXA3 STX1A
FOSL1 CDCA4 MCM10 TFRC SPC25 LTF MAD2L1 ADAM19 TNFRSF12A SNRPB
